# Avagacestat

Organism: Homo sapiens
Source: Enrichr library LINCS L1000 Chem Pert Consensus Sigs
Set type: genes differentially expressed after treatment with a drug or compound
Resource: https://maayanlab.cloud/sigcom-lincs/#/Download

Up-regulated or higher (244):
BLNK, MTMR1, PEG10, MAGEA1, GBP1, TMEM158, FAM13A, CARD10, SMARCC2, CXCL10, KANK1, HIP1R, TJP2, GATA2, TMPRSS3, TGFBR2, CXCL11, PTTG1IP, GBP2, GUCY1A1, CD40, PLEKHM1, JCHAIN, TSPAN12, SCGB2A2,
SCUBE2, HPGD, WASHC4, FIS1, APOL3, PTGER4, ID1, OAS2, IFIT3, YME1L1, IFI35, STAP2, MMRN1, DEFA5, SLC6A8, DMTF1, JUP, RAD23B, TSPAN4, TGFB1, MEIS2, MAGEA6, PNOC, C2CD5, SLC27A2,
CAVIN2, GRK5, ORC1, PRC1, SMCHD1, EPOR, RPS6KA5, EXT1, KIF18B, ASPM, COL1A2, PFKL, ADIRF, ESPL1, STK38, NID1, PARP12, CAV1, PTCH1, PLXNB2, FAM3C, MAGEA12, TYMS, ANXA3, SOCS2,
TM4SF4, RTN2, NR2F1, OAS3, NBEA, SERPINA1, COL4A6, ENPEP, MME, PLPPR1, HERC5, CTSC, CAMK2N1, NOTCH1, CCNG2, TBC1D9, REEP1, AGRN, IFI44L, AURKA, NNT, SEMA6A, KDM3B, MET, LY6E,
LAMA5, CXCL9, KIF4A, OAS1, NRIP1, PAFAH1B1, MTUS1, LMO3, PDE8B, PLAAT4, HNRNPH3, CRYBG1, SLTM, ABLIM3, ALDOB, MLLT3, TNFSF10, RBM47, DDX3X, RRM2, C1QB, EDRF1, ALDH1A1, GSTM3, SNX1,
PPL, SLC3A1, ALOX15B, HMG20B, DLC1, RGS5, IFIT1, CEP68, SULT1C2, RND3, NUP85, BCHE, NDC80, IGF2BP3, CCDC86, KIF20A, EMCN, CAST, TCF12, LSS, SPINK1, BPTF, YTHDC2, PLAC8, MAGEA3,
NXN, CD38, ITSN2, APOB, IFI44, ARHGAP29, REV3L, CX3CL1, TSPAN7, ADGRG6, CCL8, C1QA, PRPF4, KRT15, HMGN3, COBLL1, PIGB, GRAMD1C, CEACAM1, PBLD, RNPEP, HSPA4, ZEB1, SCN3A, SEC14L1,
CYP3A5, ALDH4A1, THSD7A, CASP10, ARG2, AFF1, PAN2, MX1, STAP1, CDC42EP3, MCTP1, RHOB, MYOF, TAP1, USP18, CBX1, HMGCS2, PSIP1, DUSP5, TESK1, KRT18, LMNB1, GOLM1, RSAD2, ISG15,
AMOTL2, BST2, MYO5C, AGR2, NCAPG, CSF2RB, DEPP1, CXADR, SLIT2, TMSB15A, ESR1, CLIC3, IDO1, WASF1, MUC1, ELP1, SCGB1D2, HLA-DPA1, LAP3, SNX10, MID1, SLCO4A1, MED13, PRPSAP2, CCR2,
LUC7L3, GABRE, AOC3, OLFM4, IFIH1, ZNF638, KAT2B, ITGA3, KLRK1, ARNT2, USP33, KRT13, ANO3, TPD52, PCLO, VWF, SETBP1, BTG3, RBM34

Down-regulated or lower (244):
GPR183, TAGLN, SLC26A2, GAL, HAT1, CHCHD7, CYB5R2, EGR2, DSP, WWTR1, KCNE4, SAT1, POPDC3, GNAI1, CNIH3, IER3, JUN, TSPYL5, HTRA1, GATC, KLF2, RCAN1, MAB21L2, FABP5, EIF5A,
GPX7, TREM1, CXCL2, NRBF2, FGF1, SRPX2, DRC9, TACSTD2, GFPT2, OAT, MMP3, SERPINA3, ISLR, MCOLN1, JAG1, ALDOA, ITGB2, EIF4EBP1, STAR, TNFAIP6, RBP1, SCRG1, CXCL8, ARHGEF40, ACTA2,
RNH1, PTGS2, CD52, BICC1, ATP5MC3, LTF, MICAL2, RUNX1, TIMM9, AMPD3, DDIT4, SFRP4, MREG, IDE, GGH, SPINK2, GYPC, TNC, DOK5, LMCD1, ZFAND1, RPL39L, ATP1A1, TXNDC9, AZIN1,
RPS4Y1, PLAT, MXRA8, PRR5L, SERPINF1, NR4A3, CXCL5, IL1R1, RUBCNL, DHRS9, FOSL2, IER5, MAP7, WFDC2, FABP7, FBLN5, PDE4DIP, CXCL12, FAR2, FOXC1, THBS2, SORL1, ECM2, ME1, PMEPA1,
NDRG2, DHCR24, AIP, DLK1, COMP, TNFAIP3, TUBB2A, FBXO11, PER2, DACT1, SNAI2, AKIRIN1, FEZ1, MYH11, CDKN1A, GLTP, LIF, GAP43, EEF1D, GAS1, CD84, ALOX5AP, CXCL3, TUBA4A, EREG,
INHBA, COX7A1, BCL2A1, HMOX1, CSTA, PPIF, NR3C1, HES1, FAP, THBD, ABCA8, PID1, FLG, HAS1, LAPTM5, HOPX, ADO, SMYD2, IL1A, GMDS, IL6, PUF60, ADAM12, VCAN, DSE,
SERPINE2, CYP1B1, ELOC, PIAS2, HOMER1, EGR3, RIOK3, CRABP1, LY75, UAP1, HS3ST2, MMP1, TRIM36, BHLHE41, PTHLH, CRIP1, TFRC, ADAM8, GLIPR1, G0S2, KCTD12, COQ8A, LEFTY1, CLEC11A, PLAUR,
SLC38A6, RAB11FIP1, CHMP1B, AGT, CHI3L1, MBP, COL10A1, F3, CD83, ALDH1A3, PCOLCE, SSR3, IL16, MFAP5, CA2, PTX3, MMP19, DLD, KDSR, LTBP1, CXCL6, CAVIN3, HOMER2, MLF1, PLA2G5,
HSD11B1, IKZF1, PEG3, SIRPA, STK17B, IKBKE, IFNGR1, GTPBP8, NLRP2, MXRA7, ACOT9, MAPK13, RGS4, LPXN, FYB1, CD1A, S100A9, YWHAB, C3, CEMIP, SPP1, CXCL1, SERINC3, CYTIP, GOLT1B,
ATF3, LBH, THBS1, CD44, IRS2, SPCS3, TPM2, BPIFA1, CEBPG, PAPPA, AQP9, B4GALT1, SATB2, TOX, OLR1, CLDN10, PKP2, MSMB, GAS7
